Clonidine (hydrochloride)_SNU-1
Homo sapiens, Harmonizome dataset Tahoe Therapeutics Tahoe 100M Perturbation Atlas

Clonidine (hydrochloride) perturbation in SNU-1 cell line (Tahoe Therapeutics)

Set type: drug perturbation
Association: gene-drug perturbation associations by differential expression of gene following drug perturbation
Measurement: gene expression by RNA-seq

Increased expression (100):
PDE4D, ADAM10, DSCAM, PKM, TMSB4X, PRELID2, PDGFC, SPTAN1, TRERF1, ZNF608, HNRNPA2B1, RPL3, AHNAK, XPO1, KDM3A, NCKAP1, MACROD2, MYH9, PYGB, SMYD3, PRPF38B, ANKRD36, IMMP2L, NAMPT, ITGB1,
PIWIL1, TOP2B, HIVEP2, H1-4, MACF1, RAB27B, BBS9, FUBP1, TJP1, EGFR, EEF1A1, NBAS, GSE1, HNRNPA1, CTNNA1, PCM1, RNF145, KMT2C, HSPA8, PPP1R15A, RALGAPA2, HUWE1, KDM4C, GSK3B, DYRK1A,
KLC1, YEATS2, AMOTL2, TRIM24, ARGLU1, TGFBR3, CCNL1, ARL15, ZFC3H1, SETD5, HNRNPH1, SLC38A2, CEP250, ZBTB20, PLEC, TMEM65, USP9X, TBC1D5, HEG1, PRRC2C, SMAD6, CAMTA1, PGK1, UBR5, YAP1,
RAD23B, PJA2, CPNE1, TACC2, VPS13C, OGT, NUMA1, TNKS, TPR, TXNRD1, LRBA, DST, TXNIP, MGAT5, YTHDC1, RBM33, DYNC1H1, PCCA, EP300, BRWD1, ABHD12, MYL6, IGF1R, DDX39B, USP34

Decreased expression (100):
- GAPDH (glyceraldehyde-3-phosphate dehydrogenase)
- PTMA (prothymosin alpha)
- PDE4B (phosphodiesterase 4B)
- CPED1 (cadherin like and PC-esterase domain containing 1)
- RBMS3 (RNA binding motif single stranded interacting protein 3)
- B3GALT1 (beta-1,3-galactosyltransferase 1)
- INPP4B (inositol polyphosphate-4-phosphatase type II B)
- DLG1 (discs large MAGUK scaffold protein 1)
- BMP10 (bone morphogenetic protein 10)
- RPS6 (ribosomal protein S6)
- CCND1 (cyclin D1)
- ENOX1 (ecto-NOX disulfide-thiol exchanger 1)
- MTHFD1L (methylenetetrahydrofolate dehydrogenase (NADP+ dependent) 1 like)
- TPT1 (tumor protein, translationally-controlled 1)
- RPL35A (ribosomal protein L35a)
- HSPB1 (heat shock protein family B (small) member 1)
- RPS8 (ribosomal protein S8)
- ACTG1 (actin gamma 1)
- EVI5 (ecotropic viral integration site 5)
- MKI67 (marker of proliferation Ki-67)
- TM4SF1 (transmembrane 4 L six family member 1)
- NFAT5 (nuclear factor of activated T cells 5)
- RPL19 (ribosomal protein L19)
- RPLP1 (ribosomal protein lateral stalk subunit P1)
- HSP90AA1 (heat shock protein 90 alpha family class A member 1)
- SLC1A3 (solute carrier family 1 member 3)
- SCD (stearoyl-CoA desaturase)
- TNFRSF11B (TNF receptor superfamily member 11b)
- NEBL (nebulette)
- RPS23 (ribosomal protein S23)
- RPL34 (ribosomal protein L34)
- HSP90B1 (heat shock protein 90 beta family member 1)
- RPS13 (ribosomal protein S13)
- LDHA (lactate dehydrogenase A)
- ENO2 (enolase 2)
- SSBP2 (single stranded DNA binding protein 2)
- ZNF438 (zinc finger protein 438)
- DIAPH3 (diaphanous related formin 3)
- CAMKMT (calmodulin-lysine N-methyltransferase)
- IARS1 (isoleucyl-tRNA synthetase 1)
- RPL9 (ribosomal protein L9)
- VCL (vinculin)
- CACNB4 (calcium voltage-gated channel auxiliary subunit beta 4)
- RFC3 (replication factor C subunit 3)
- RAD18 (RAD18 E3 ubiquitin protein ligase)
- RPL31 (ribosomal protein L31)
- RPL11 (ribosomal protein L11)
- ASCC3 (activating signal cointegrator 1 complex subunit 3)
- TPM4 (tropomyosin 4)
- POTEF (POTE ankyrin domain family member F)
- DPYD (dihydropyrimidine dehydrogenase)
- PDE7B (phosphodiesterase 7B)
- CENPF (centromere protein F)
- SEMA3A (semaphorin 3A)
- S100A6 (S100 calcium binding protein A6)
- EFNA5 (ephrin A5)
- EPS8 (EGFR pathway substrate 8, signaling adaptor)
- RPS25 (ribosomal protein S25)
- TTC28 (tetratricopeptide repeat domain 28)
- SOX6 (SRY-box transcription factor 6)
- RACK1 (receptor for activated C kinase 1)
- TUBA1B (tubulin alpha 1b)
- ARL6IP1 (ARL6 interacting reticulophagy regulator 1)
- FOXP1 (forkhead box P1)
- NBEA (neurobeachin)
- LOC102724023 (glutamine amidotransferase class 1 domain containing 3B)
- RPL36 (ribosomal protein L36)
- RPL26 (ribosomal protein L26)
- HSPA5 (heat shock protein family A (Hsp70) member 5)
- S100A4 (S100 calcium binding protein A4)
- GPHN (gephyrin)
- RAB7A (RAB7A, member RAS oncogene family)
- NUCKS1 (nuclear casein kinase and cyclin dependent kinase substrate 1)
- KPNB1 (karyopherin subunit beta 1)
- HJURP (Holliday junction recognition protein)
- RPL32 (ribosomal protein L32)
- EEF2 (eukaryotic translation elongation factor 2)
- NT5C2 (5'-nucleotidase, cytosolic II)
- PPDPF (pancreatic progenitor cell differentiation and proliferation factor)
- TUBB4B (tubulin beta 4B class IVb)
- RPL8 (ribosomal protein L8)
- CUX1 (cut like homeobox 1)
- RPLP0 (ribosomal protein lateral stalk subunit P0)
- CALM2 (calmodulin 2)
- RPL37A (ribosomal protein L37a)
- RPL30 (ribosomal protein L30)
- ASH1L (ASH1 like histone lysine methyltransferase)
- RPS27A (ribosomal protein S27a)
- ENO1 (enolase 1)
- EMP3 (epithelial membrane protein 3 (MAM blood group))
- SLC5A3 (solute carrier family 5 member 3)
- TAS2R14 (taste 2 receptor member 14)
- TOMM20 (translocase of outer mitochondrial membrane 20)
- S100A9 (S100 calcium binding protein A9)
- TBCA (tubulin folding cofactor A)
- RPL37 (ribosomal protein L37)
- TUBB (tubulin beta class I)
- RPL5 (ribosomal protein L5)
- CITED2 (Cbp/p300 interacting transactivator with ED-rich tail 2)
- CARS1 (cysteinyl-tRNA synthetase 1)
